# Temocapril

Organism: Homo sapiens
Source: Enrichr library LINCS L1000 Chem Pert Consensus Sigs
Set type: genes differentially expressed after treatment with a drug or compound
Resource: https://maayanlab.cloud/sigcom-lincs/#/Download

Up-regulated or higher (245):
POLR2G, LEPROTL1, MS4A6A, PLS3, TMEM158, TNFAIP6, CFH, SAR1B, RSL24D1, SELL, TXNDC9, APOBEC3A, C3AR1, TNFRSF17, PLA2G2A, IGFBP1, ADM, DNTT, GRB7, CD55, TMEM45A, LY96, EIF2S2, ISG20, SDC2,
AQP9, CHI3L2, ICAM3, CD53, PTGER4, PKIG, MED28, SAMSN1, NDN, TIMM17A, DAB2, LTBP1, ARHGAP15, FCGR3B, TSNAX, BCL2A1, RSAD2, CFI, CA14, CCN2, EAF2, CD59, APOC1, PEG10, CRELD2,
SAMHD1, PRDX3, BTG2, REEP5, ATP6V1D, BMP4, PPP2R3C, FST, CLEC2B, BEX4, CD48, RP2, TUBA1A, MRPS10, PLA2G4A, WDR41, NREP, GPR65, ZFP36, FRZB, ADPRM, FSTL1, LUM, SELENOT, SESN1,
LAMP5, NID2, LAIR2, CCR7, GIMAP4, CAPZA2, DCTN6, SUMO1, NDFIP1, COMMD8, TUBB6, CCL4, CXCL8, COPS4, HCLS1, LIN7C, LAGE3, PSAT1, MS4A12, HBB, PSMA2, IFI6, CSF2RB, LAMC1, PITPNC1,
UQCRC2, HACD3, JCHAIN, GABRP, MDFIC, TSPAN6, LYZ, PPP1CB, CD52, SELENOW, ERH, GLIPR1, PRKACB, GTF2B, TMEM126B, STK10, IL1R2, MAP2K6, SLAMF7, HLA-DRA, GMFG, IL32, ADK, SATB1, LGALS1,
MRPL15, BIN2, RPP38, FPR1, ORC4, ACSL4, CD74, PDE4D, MAL, RBM3, ACOT9, NOP10, CHST15, TIMM22, TCEAL9, RRAS2, AIMP1, UGP2, SLC17A5, MRPL44, RGCC, CD69, UBE2B, IFITM2, EAPP,
ICAM2, RHOB, GOLT1B, TSPAN31, DLD, DEPP1, TSG101, VBP1, ALOX5AP, TIMP3, ALOX5, ARPC5, CCR2, FYB1, SLC15A2, XBP1, TRIM13, SGCB, ATP5F1C, EEF1E1, CTSS, RAB4A, CGRRF1, LIPA, MYL9,
S100A12, ARMCX6, GCA, DCN, CFLAR, ITGAM, CHMP5, CADM1, ADH5, XYLT1, FABP5, TMEM14B, MRPL42, LMO3, FOLR2, METTL18, GPM6B, IFIT1, AGA, CHAC1, GMFB, QPCT, LMO4, KCNJ2, RPRD1A,
HIKESHI, PSMD10, CPM, CYTIP, FAM171A1, LTF, PRKAR2B, THBS1, GIMAP6, LPAR6, AKR7A2, CSGALNACT1, DHRS9, AKAP12, CHI3L1, CA2, RGS2, IMP3, CCN3, EVI2A, POLB, DNAJB9, KLHL9, CEMIP, CXCR4,
COMMD10, NUCB2, HS2ST1, BEX3, ATG5, DCK, ATF3, CAMK2N1, MS4A4A, CDC42, LPAR1, GPX1, ARHGDIB, IER3IP1, PDCD10, ADRB2, CTNNAL1, FOXC1, PSMA3, COLEC12

Down-regulated or lower (247):
ABCC5, ABL1, ACADVL, ACD, ACKR1, ACKR3, ACOX2, ACVR1B, ADAM28, ADCY1, ADGRG2, ADGRG6, AGR2, AHCYL1, AKAP1, AKAP17A, AKR1B10, AKR1C2, AKT1, ALDH2, ALDH7A1, AMIGO2, ANKRD11, ANO1, ANP32B,
APOD, AQP3, ARGLU1, ASRGL1, ASS1, ATP1A1, AZGP1, BRD2, BRD4, C2CD2, C2CD5, CA12, CAPN2, CAPRIN2, CARD10, CCDC92, CCL2, CCNL1, CDC25B, CDK5RAP3, CEBPB, CELSR2, CHD4, CHD9, CIAO3,
CLCA2, CLTB, COBL, CRHBP, CRYBG1, CTSO, CUEDC1, CYB561, DDX11, DDX42, DENR, DGKZ, DLX2, DPY19L1, DST, DUSP6, DYNC1H1, E2F2, EFNB2, EIF3A, ELF4, ENPEP, ESF1, ESR1, ETV5,
FABP6, FAIM, FAT1, FGF13, FNBP4, FOS, FOSB, FOXO3, FUS, GADD45A, GATA2, GLG1, GMPS, GNA11, GOLGA8A, GOLIM4, GPSM2, GREB1, GSDME, GSR, GSTA1, HMG20B, HMGB2, HNRNPA1, HNRNPDL,
HOOK1, HOXC6, HP, HS3ST3A1, HSD17B11, IER5, IL18, IMPA2, INSR, INTS6, ISL1, ITPR3, JAG1, JAK1, KANK2, KDM5D, KHDC4, KIF1A, KIF5B, KLK11, KMT5B, KRAS, LAMB2, LIPG, LRRC41,
LUC7L3, MAF, MAGEA11, MAP1B, MAP9, MAT2A, MCM7, ME3, MEIS1, METRN, MICAL3, MICALL2, MOK, MSX1, MTCL1, MUC5B, MYO5C, MYOF, NEFM, NINL, NISCH, NKTR, NOTCH2NLA, NPDC1, NPIPA1,
NPY1R, NR1H3, NR3C1, NUDT9, OSBPL10, OSR2, PABPC3, PARP4, PCDH9, PLAAT4, PLCB4, PLCE1, PLLP, PLXNA1, PLXNB2, PNISR, PNN, PPARG, PPFIA1, PRDX2, PRKCSH, PROM1, PRP4K, PRPF8, R3HDM4,
RABGAP1, RAD9A, RAMP3, RAP2A, RASA4, RASSF4, RBM25, RBM6, RND3, RNF167, RPS26, RPS4Y1, RSRP1, RTN1, RUFY3, RXYLT1, S100A7, SATB2, SCD, SCNN1A, SCPEP1, SELENOP, SEMA3C, SERPINA1, SETD5,
SFRP1, SH3BP4, SLC12A2, SLC37A4, SMAD1, SMARCC2, SNRNP200, SNRNP70, SOX17, SOX4, SPRY2, SPRY4, SPTAN1, SQOR, SRSF11, SRSF4, STEAP3, STK26, SULT1C2, TAF1D, TBC1D31, TBL1X, TECR, TGFBI, TIAM1,
TIMELESS, TKT, TP53BP1, TPPP3, TPSAB1, TPSB2, TSPAN5, TST, TXLNA, UPF3A, VEGFA, VPS16, WDR19, WFS1, WLS, WSB1, XK, ZC3H13, ZNF232, ZNF589, ZNF638, ZW10
